Indacaterol (maleate)_MIA PaCa-2
Homo sapiens, Harmonizome dataset Tahoe Therapeutics Tahoe 100M Perturbation Atlas

Indacaterol (maleate) perturbation in MIA PaCa-2 cell line (Tahoe Therapeutics)

Set type: drug perturbation
Association: gene-drug perturbation associations by differential expression of gene following drug perturbation
Measurement: gene expression by RNA-seq

Increased expression (100):
- ERRFI1 (ERBB receptor feedback inhibitor 1)
- TXNRD1 (thioredoxin reductase 1)
- SLC4A7 (solute carrier family 4 member 7)
- CAPRIN2 (caprin family member 2)
- RAI1 (retinoic acid induced 1)
- SLC38A2 (solute carrier family 38 member 2)
- ITGB1 (integrin subunit beta 1)
- EZR (ezrin)
- SPAG9 (sperm associated antigen 9)
- IGF2BP3 (insulin like growth factor 2 mRNA binding protein 3)
- KMT2E (lysine methyltransferase 2E (inactive))
- RTN4 (reticulon 4)
- FMNL2 (formin like 2)
- OGA (O-GlcNAcase)
- TOP1 (DNA topoisomerase I)
- TMEM41B (transmembrane protein 41B)
- ADAM17 (ADAM metallopeptidase domain 17)
- CENPF (centromere protein F)
- JMJD1C (jumonji domain containing 1C)
- EREG (epiregulin)
- PPP2R2A (protein phosphatase 2 regulatory subunit Balpha)
- GARS1 (glycyl-tRNA synthetase 1)
- GPRC5A (G protein-coupled receptor class C group 5 member A)
- SLC20A1 (solute carrier family 20 member 1)
- ERO1A (endoplasmic reticulum oxidoreductase 1 alpha)
- MYH9 (myosin heavy chain 9)
- BIRC6 (baculoviral IAP repeat containing 6)
- ARHGAP5 (Rho GTPase activating protein 5)
- TM4SF1 (transmembrane 4 L six family member 1)
- GPAT3 (glycerol-3-phosphate acyltransferase 3)
- KMT2C (lysine methyltransferase 2C)
- HSPA5 (heat shock protein family A (Hsp70) member 5)
- ZNF292 (zinc finger protein 292)
- FNIP1 (folliculin interacting protein 1)
- MKI67 (marker of proliferation Ki-67)
- NUP58 (nucleoporin 58)
- XPO1 (exportin 1)
- ANLN (anillin, actin binding protein)
- SCD (stearoyl-CoA desaturase)
- TRIP12 (thyroid hormone receptor interactor 12)
- ANKRD11 (ankyrin repeat domain 11)
- ARRDC3 (arrestin domain containing 3)
- HOOK2 (hook microtubule tethering protein 2)
- MACF1 (microtubule actin crosslinking factor 1)
- USP34 (ubiquitin specific peptidase 34)
- APP (amyloid beta precursor protein)
- DNAJB6 (DnaJ heat shock protein family (Hsp40) member B6)
- MARCHF6 (membrane associated ring-CH-type finger 6)
- RERE (arginine-glutamic acid dipeptide repeats)
- VCL (vinculin)
- CLTC (clathrin heavy chain)
- SPRED2 (sprouty related EVH1 domain containing 2)
- HSP90AB1 (heat shock protein 90 alpha family class B member 1)
- YWHAQ (tyrosine 3-monooxygenase/tryptophan 5-monooxygenase activation protein theta)
- FLNB (filamin B)
- ATP13A3 (ATPase 13A3)
- PUM2 (pumilio RNA binding family member 2)
- TMSB4X (thymosin beta 4 X-linked)
- ADGRG6 (adhesion G protein-coupled receptor G6)
- TOP2A (DNA topoisomerase II alpha)
- SMURF2 (SMAD specific E3 ubiquitin protein ligase 2)
- LUC7L2 (LUC7 like 2, pre-mRNA splicing factor)
- YWHAG (tyrosine 3-monooxygenase/tryptophan 5-monooxygenase activation protein gamma)
- WDR45B (WD repeat domain 45B)
- USP9X (ubiquitin specific peptidase 9 X-linked)
- UPP1 (uridine phosphorylase 1)
- POM121 (POM121 transmembrane nucleoporin)
- GSK3B (glycogen synthase kinase 3 beta)
- PIK3C2A (phosphatidylinositol-4-phosphate 3-kinase catalytic subunit type 2 alpha)
- DYNC1H1 (dynein cytoplasmic 1 heavy chain 1)
- SMG1 (SMG1 nonsense mediated mRNA decay associated PI3K related kinase)
- SNX14 (sorting nexin 14)
- H1-0 (H1.0 linker histone)
- MLLT10 (MLLT10 histone lysine methyltransferase DOT1L cofactor)
- DENND5A (DENN domain containing 5A)
- RHEB (Ras homolog, mTORC1 binding)
- RAPGEF6 (Rap guanine nucleotide exchange factor 6)
- SRPK2 (SRSF protein kinase 2)
- PTBP2 (polypyrimidine tract binding protein 2)
- SRGAP1 (SLIT-ROBO Rho GTPase activating protein 1)
- STRN3 (striatin 3)
- ZEB1 (zinc finger E-box binding homeobox 1)
- YWHAE (tyrosine 3-monooxygenase/tryptophan 5-monooxygenase activation protein epsilon)
- TM9SF3 (transmembrane 9 superfamily member 3)
- ETNK1 (ethanolamine kinase 1)
- RBM39 (RNA binding motif protein 39)
- ERBIN (erbb2 interacting protein)
- YWHAZ (tyrosine 3-monooxygenase/tryptophan 5-monooxygenase activation protein zeta)
- SUCO (SUN domain containing ossification factor)
- HIVEP3 (HIVEP zinc finger 3)
- AHNAK (AHNAK nucleoprotein)
- NCOR1 (nuclear receptor corepressor 1)
- COG5 (component of oligomeric golgi complex 5)
- KDM3A (lysine demethylase 3A)
- SMURF1 (SMAD specific E3 ubiquitin protein ligase 1)
- SETD5 (SET domain containing 5)
- UBR5 (ubiquitin protein ligase E3 component n-recognin 5)
- ADAM9 (ADAM metallopeptidase domain 9)
- TNPO1 (transportin 1)
- PTPN12 (protein tyrosine phosphatase non-receptor type 12)

Decreased expression (100):
VIM, GAPDH, IMMP2L, HLA-B, TP63, CD44, RPS8, CADM2, TPT1, MT2A, RPL35A, RPS6, ZDHHC14, RPL26, HSP90AA1, FTL, NFAT5, TMSB10, RPS19, SEMA3A, RPL12, RPL37A, DST, RPL36, RPL31,
CFAP299, RPLP1, RIGI, SERPINE1, TNS3, RPS12, SP100, RPL28, RPL37, FTH1, RNF213, RPS3, HMGA1, PDE10A, RPS25, SEMA3C, PSD3, DPYD, RACK1, GBE1, RPL36A, RPS23, RPL9, LOC112694756, RPLP2,
DNER, RPS10, RPL23, IFIH1, CSMD3, RPL11, RPLP0, AGAP1, EHBP1, RPS27A, PARP14, ZC3HAV1, STAT1, POTEF, EXOC4, NPAS2, RPS27, IL1RAPL1, RPS28, RPL38, RPS29, RPL7A, EPHA4, RPS20, EFNA5,
SDK1, IFITM1, DDX60L, RPS24, RPL35, LPP, IFIT2, GNAS, INTS6, RPL19, PLSCR1, RPS14, RPL27, RPL34, RPL27A, ZSWIM6, MT1E, HLA-A, HLA-E, WSB1, TGM2, EIF2AK2, TRIM56, IFIT3, IFI6
